LJP006 MDAMB231 3H-GSK-1059615-10
Homo sapiens, Enrichr library LINCS L1000 Chem Pert

Set type: genes differentially expressed after treatment with a drug or compound
Resource: https://clue.io/

Up-regulated or higher (55):
- ABCC3 (ATP binding cassette subfamily C member 3)
- ABL1 (ABL proto-oncogene 1, non-receptor tyrosine kinase)
- ADIRF (adipogenesis regulatory factor)
- ANPEP (alanyl aminopeptidase, membrane)
- BASP1 (brain abundant membrane attached signal protein 1)
- BTG1 (BTG anti-proliferation factor 1)
- BTG2 (BTG anti-proliferation factor 2)
- C14orf132 (chromosome 14 open reading frame 132)
- CADM1 (cell adhesion molecule 1)
- CBLB (Cbl proto-oncogene B)
- CLU (clusterin)
- DDIT4 (DNA damage inducible transcript 4)
- DHRS3 (dehydrogenase/reductase 3)
- DNAJB2 (DnaJ heat shock protein family (Hsp40) member B2)
- DOK5 (docking protein 5)
- DPP4 (dipeptidyl peptidase 4)
- DSP (desmoplakin)
- EFEMP1 (EGF-like fibulin extracellular matrix protein 1)
- FNBP1 (formin binding protein 1)
- FTH1 (ferritin heavy chain 1)
- FZD7 (frizzled class receptor 7)
- GATA3 (GATA binding protein 3)
- GPR183 (G protein-coupled receptor 183)
- HERPUD1 (homocysteine inducible ER protein with ubiquitin like domain 1)
- HNRNPDL (heterogeneous nuclear ribonucleoprotein D like)
- IGFBP5 (insulin like growth factor binding protein 5)
- IKZF1 (IKAROS family zinc finger 1)
- IL1R1 (interleukin 1 receptor type 1)
- KRT14 (keratin 14)
- LAMA3 (laminin subunit alpha 3)
- LGALS3 (galectin 3)
- MT1M (metallothionein 1M)
- MTSS1 (MTSS I-BAR domain containing 1)
- MXI1 (MAX interactor 1, dimerization protein)
- MXRA5 (matrix remodeling associated 5)
- MYOF (myoferlin)
- NFKBIA (NFKB inhibitor alpha)
- NIBAN1 (niban apoptosis regulator 1)
- NR3C1 (nuclear receptor subfamily 3 group C member 1)
- OPN3 (opsin 3)
- PBX3 (PBX homeobox 3)
- PNRC1 (proline rich nuclear receptor coactivator 1)
- PTGS1 (prostaglandin-endoperoxide synthase 1)
- RAB31 (RAB31, member RAS oncogene family)
- RGS1 (regulator of G protein signaling 1)
- RGS2 (regulator of G protein signaling 2)
- RSRP1 (arginine and serine rich protein 1)
- SDC4 (syndecan 4)
- SLC38A2 (solute carrier family 38 member 2)
- TRD (T cell receptor delta locus)
- TRDV3 (T cell receptor delta variable 3)
- TSC22D3 (TSC22 domain family member 3)
- VEGFA (vascular endothelial growth factor A)
- WBP1L (WW domain binding protein 1 like)
- ZMIZ1 (zinc finger MIZ-type containing 1)

Down-regulated or lower (42):
- ACTN1 (actinin alpha 1)
- ADRB2 (adrenoceptor beta 2)
- ARHGDIB (Rho GDP dissociation inhibitor beta)
- BIRC2 (baculoviral IAP repeat containing 2)
- CCN1 (cellular communication network factor 1)
- CDC25A (cell division cycle 25A)
- CEACAM5 (CEA cell adhesion molecule 5)
- DLK1 (delta like non-canonical Notch ligand 1)
- DUSP6 (dual specificity phosphatase 6)
- EMP1 (epithelial membrane protein 1)
- ENC1 (ectodermal-neural cortex 1)
- FABP5 (fatty acid binding protein 5)
- FHL2 (four and a half LIM domains 2)
- FOSL1 (FOS like 1, AP-1 transcription factor subunit)
- FXYD2 (FXYD domain containing ion transport regulator 2)
- HMGCS1 (3-hydroxy-3-methylglutaryl-CoA synthase 1)
- IFITM2 (interferon induced transmembrane protein 2)
- IFITM3 (interferon induced transmembrane protein 3)
- IGL (immunoglobulin lambda locus)
- IL13RA2 (interleukin 13 receptor subunit alpha 2)
- LDHB (lactate dehydrogenase B)
- LMO2 (LIM domain only 2)
- LTF (lactotransferrin)
- NAT1 (N-acetyltransferase 1)
- NAV3 (neuron navigator 3)
- NDUFA9 (NADH:ubiquinone oxidoreductase subunit A9)
- NKX3-1 (NK3 homeobox 1)
- NPY1R (neuropeptide Y receptor Y1)
- NTS (neurotensin)
- NUP98 (nucleoporin 98 and 96 precursor)
- PHLDA2 (pleckstrin homology like domain family A member 2)
- PLAC8 (placenta associated 8)
- RBM3 (RNA binding motif protein 3)
- SPRR3 (small proline rich protein 3)
- STEAP1 (STEAP family member 1)
- SYT1 (synaptotagmin 1)
- TBP (TATA-box binding protein)
- TCN1 (transcobalamin 1)
- TFF1 (trefoil factor 1)
- TFF3 (trefoil factor 3)
- TIGAR (TP53 induced glycolysis regulatory phosphatase)
- TXNDC9 (thioredoxin domain containing 9)
